Gene set: Valeric-Acid
Species: Homo sapiens
Database: Enrichr library LINCS L1000 Chem Pert Consensus Sigs
Set type: genes differentially expressed after treatment with a drug or compound
Resource: https://maayanlab.cloud/sigcom-lincs/#/Download

Up-regulated or higher (246):
SNAP25, DNAJC12, PRKACB, SYT1, ANXA3, OLFM1, STX3, RAP1GDS1, RRM2, FKBP1B, SCG3, CCDC181, TFEC, MSMB, APLP1, SCG5, DNAJA3, TFRC, MGLL, MREG, SH2B3, IFI44L, LIMA1, CSAD, RBM3,
DNMT3A, HOXC10, SEPHS2, PLEKHB2, KCNK3, DSE, WDR7, NPY1R, DLD, POLR3K, KDSR, FLRT3, PVALB, MX1, RTCA, GUCY1A1, SMC1A, NXF3, LAMP5, B3GALNT1, DNALI1, PFKM, PRKAR2B, DDX21, ADO,
MAGEA3, ZWINT, NUAK1, MMP11, PFN2, TSLIG3A, PDPK1, MYCN, FKBP14, CCK, MFAP4, MLF1, PRSS3, BASP1, C5AR1, TUBA1A, WASF1, RBP1, RSAD2, SPINK2, DEPP1, MMD, LMO2, RNASE1, TCEAL9,
LIMCH1, IGSF3, SMYD3, NPAS2, ANXA6, GSTM3, SHOX2, CKB, RGS4, MLPH, IFI44, RPL10, PAPSS2, ALDH1A2, INSM1, SNX11, SIX2, FADS1, NELL2, NSG2, HILPDA, CXCL13, CST6, RAB33A, SRC,
NR0B1, BAD, PROM1, CCDC86, REEP1, ISOC1, NMNAT2, LMO3, PRKCQ, MCTP1, COL4A5, VCL, NPTX2, EVI5, GALNT14, ME2, LRRFIP1, SEZ6L2, RUBCN, MICAL2, ISG15, CUX2, HTATIP2, THSD7A, ADCY1,
HMGN5, MAP9, ATP1A2, CAMK2N1, DPYSL2, ATP6V1D, PLP2, LPL, PLAAT3, BCAR3, NUP85, PCNA, CHN1, EZR, HOXB7, ATP6V0C, STUB1, SSR3, TARBP1, RASSF2, TMEM164, CA2, DNAJC6, UCHL1, TSPAN5,
SLC20A1, ZMAT4, KIF1A, CCDC68, SPARCL1, HOPX, MGP, PCLAF, COL4A6, NUDT11, ZKSCAN1, DACH1, SCGB1D2, LAMB1, SCGB2A2, INPP4B, MRTFB, SLC38A2, CHGB, HSPA8, SLC24A3, SLC7A7, YRDC, CPS1, OPN3,
CLGN, NEFM, ATF3, OAS3, ANKRD11, RBBP8, CYP26B1, PALLD, RAB5IF, NEFH, CHGA, NVL, SAMSN1, RET, DEGS1, ZNF185, CRABP2, DKK2, GAS1, RBM34, RTN1, IFI27, DDX25, RHOB, TBC1D9,
ABHD6, LDOC1, FZD2, SPATS2, WLS, TPD52, HAL, OAS1, GOLGA8A, MAGEA6, MAPT, MRPS16, EEF1A2, PNMA8A, JPT1, EPB41L3, TSPAN13, TMEM131, SGCB, STMN2, ABCA3, ADGRB3, HAGH, SV2B, MBOAT7,
PCDH8, L1CAM, LAP3, THBS1, SEC14L1, MAGEB2, IFI6, GDF10, BEX1, PEX11A, FGL2, RGS5, PDGFRL, SNAP29, LGALS2, TMSB15A, SCG2, HPS5, DMXL2, GJA1, RUFY3

Down-regulated or lower (246):
ABCB4, ACP6, ACSL5, ACTC1, ACTG2, ADAM10, ADGRE5, AGT, AGTR1, AK4, AKR1C1, AKR1C2, ALDH1A1, ALOX5, ANKRD28, APLP2, APOL3, AQP3, ATP10B, AUTS2, AZGP1, BIK, C1R, C1S, CALB1,
CANX, CASP10, CASP3, CAVIN2, CCL20, CCN2, CD9, CD99, CEMIP, CEP55, CFB, CFI, CHI3L1, CHPT1, CLDN10, CLEC2B, CLEC5A, CLIC5, COL14A1, COL15A1, COQ8A, COXFA4L2, CRABP1, CRYAB, CRYBG1,
CSGALNACT1, CTSB, CX3CL1, CXCL1, CXCL12, CXCL5, CXCL6, CXCL8, CYP1B1, DDX3Y, DEPTOR, DES, DKK3, DPEP1, DSP, DUOX2, EAPP, ECM1, EDNRB, EFNB2, EIF1AY, ELF3, ENG, EPAS1, EPB41L4B,
ESRP1, FBLN5, FCGBP, FGF13, FMO5, FXYD1, FZD6, G3BP1, GAB2, GALNT3, GIMAP5, GLUL, GNA13, GNAI1, GPNMB, GPX2, GRK5, GSN, GSTT1, GYPC, HAT1, HDHD3, HIPK3, HIVEP2, HK2,
HLA-A, HLA-B, HLA-DQA1, HLA-F, HOXA10, HP, ID1, ID3, ID4, IFI16, IFITM2, IFITM3, IFRD2, IGFBP2, IKBKE, IL27RA, IMPA2, ITGA6, JAG1, KANK1, KAZN, KCNN4, KDM5D, KLF2, KPNA4,
KRCC1, KRT15, KRT5, LBH, LCK, LCN2, LEF1, LPAR6, LRIG1, LSM5, LTF, MAN1C1, MAP3K5, MEF2C, MET, MME, MMP12, MMP3, MMP7, MOXD1, MSN, MT1X, MXRA7, MYH11, MYLK,
NDFIP1, NDRG1, NID1, NOTCH3, NR1D2, NR3C1, NRP1, NTRK2, NUCKS1, ODC1, OLFM4, PAK1, PBX3, PCDH9, PCP4, PDGFRA, PDIA6, PDZK1IP1, PER3, PERP, PGAM1, PGGHG, PLA2G2A, PLEKHB1, PLN,
PLPP3, PLS3, PLVAP, PRELP, PRKCA, PSMB8, PTBP3, PTPRZ1, PYCARD, RAB14, RCAN1, RCBTB2, REG3A, RELB, RNASET2, RNF128, RNF167, RPS4Y1, RUBCNL, S100A10, S100A2, S100A6, S100A8, SCAMP1, SEMA4D,
SERINC5, SERPINA1, SERPINA3, SFRP4, SIRT3, SLC2A3, SNAI2, SNTB1, SORBS1, SORBS2, SPINK4, SPRY2, STC1, STK32B, SVIL, SYNM, TACSTD2, TCFL5, TCN1, TCTN2, TF, TFPI, TGFB1, TGFBR2, TGIF1,
TM9SF3, TMPRSS4, TNC, TNFRSF11B, TP63, TPSB2, TRIM29, TTN, TXNIP, UGP2, UPP1, VAT1, WFDC2, WWTR1, YAP1, YBX3, YES1, ZFP36L2, ZHX2, ZNF217, ZNF586
